# Ebolavirus(EBOV)_1day_Splenocytes_19683682_GSE17509

Organism: Homo sapiens
Source: Harmonizome dataset GEO Signatures of Differentially Expressed Genes for Viral Infections
Set type: virus perturbation
Association: gene-virus associations by differential expression of gene following viral infection
Measurement: gene expression by microarray

Increased expression (309):
GNGT2, PORCN, DCUN1D3, BEAN1, SCEL, MAF1, SLC6A16, SV2C, CLIC3, NNAT, SEMA3E, CLEC7A, FBXL21P, DLG2, ARPC3, NBAS, PKD2, LRP1B, RPS26, MAGEB1, EGR4, EFNA5, NINJ1, BCL7A, CPE,
PPP2R3A, EDEM2, TFAP4, ADAMTSL3, PHACTR3, PDE10A, FGL2, ABRA, SNTB1, NT5DC1, MYLK2, SYNPO, CD81, LOXL1, EXTL2, DOC2B, SLC16A14, PPARGC1A, SERF2, C8orf48, RAB11FIP2, C10orf120, HINT3, LSM11, ADAMTS8,
SLC39A1, SERAC1, ITPKC, COL9A3, SBF2, S100A13, ATOH7, TMPRSS2, PIWIL2, PNPLA1, ZNF575, CRABP2, SEMA5A, ABCB11, TACR2, GDPD2, FGF5, FAM163B, RPS5, KLHDC7A, SLC9A9, RPL27A, PRDX1, ADGRL3, ZFP42,
RILPL1, FNDC7, RPL38, PGC, FAM3A, KDM4D, CCDC107, THPO, PIGP, ATP2B2, LHX9, SLC39A12, KHDRBS1, TCTN3, LRRC63, EBPL, PLCZ1, ENPP6, TRMT61A, PURB, OTP, PYROXD2, NAT8B, SLC39A14, ESRRG,
CSDE1, ALLC, UNC5B, NR2C1, DRC11, TEPSIN, MPV17, CCDC92, AKR7A2, CUZD1, GCAT, ANXA13, SIN3A, ZNF426, CA7, SELENOW, NEUROD2, FITM1, TBC1D25, CMTM3, SLC37A2, BRK1, VAX1, CLEC14A, PRSS21,
FBXO24, GNG3, TAF10, EPHA5, LRRN1, BRSK2, FAM135A, LARGE1, RBMX, DBNDD2, PRR16, CREB3L1, AIF1, GNB1, OR51B6, TRMT2B, CAPSL, SCN1A, RPRM, SLC1A3, C17orf75, LMF1, ZNF365, UBR3, APCDD1,
DSE, CLIC5, RAP2B, RPS14, ZPBP2, DNAI2, ENTPD1, FKBP10, GPR63, GPR61, OAZ3, CADM1, GZMM, PAQR8, ITGA8, RSPH3, TCF7L2, DNAJC27, KDM5D, MLLT11, MFAP3, IL2, CASS4, CFAP53, DDX42,
ANKS1B, CHMP4B, SLC20A2, DOCK4, WASHC5, POLR3B, TMEM143, CYP4F12, TAB2, GCHFR, CYS1, ITGA9, ATP6V1F, CD300LB, CGNL1, GRHL3, RTKN2, APOF, NGLY1, SLC5A1, EVC, CCDC187, KDM3B, THEM4, HIGD2A,
CATSPER3, PDGFD, NTS, PTGDR, HOXB1, ZBTB42, USO1, STARD3NL, PTH2R, GPR37, SENP3, DNAAF4, C16orf46, HSBP1L1, STX1B, ZC3H6, CCKAR, SYT9, HPGDS, RAB26, GOLGB1, ZFHX3, F2RL2, DRC3, PDCD2L,
DHX8, KRCC1, ZNF627, GPRIN2, RAB1B, CLCNKB, NOTCH4, CSMD2, NIPSNAP2, MYBPC1, DYSF, ELFN1, ARHGAP22, TPPP, MED17, KRT27, TAL2, JAZF1, RENBP, GPR37L1, KCNA6, IGF2BP1, SHANK1, NTF3, KLK3,
CD300C, SLC44A1, ZBTB44, FLJ22184, SLC24A2, PRKAR1B, TMEM202, HTR4, VIPAS39, NRSN2, LRRC34, GNB3, MAP6D1, ABRAXAS1, SLC12A8, USP8, SLC12A2, NRIP2, RTL6, LRRC24, RPL22, VLDLR, MTUS2, VAMP3, ADPRH,
BRD1, RPL11, CCDC12, ARPC5, ANG, FAM168A, MME, FAM107A, FMO2, WDR11, IL10RB, ATP13A5, ZDHHC22, GFRA1, SMS, ONECUT2, ACKR5, ATXN1L, ZNF287, PCCA, ROPN1, FEZ1, CPNE8, ADRA2C, MIEN1,
FGF18, CX3CL1, ARL1, BCAN, CRABP1, F11R, NAT2, NRG2, OAZ2

Decreased expression (314):
ERF, GDAP1, GPHA2, SYNGR3, RAB8B, KCNAB1, PEG3, ART3, CFHR1, RBP3, ELAVL3, ADRA2A, NGB, COL5A3, B4GALNT2, LHB, KIAA0408, SMARCA5, NEURL1, CNTN3, HDGFL2, PHF24, CADM2, PCDHB2, SEC14L4,
HYAL4, CDHR3, SLMAP, LYZL1, TNFAIP6, HERC6, FRMPD2, C12orf71, CCDC169-SOHLH2, LGI1, SCG3, ATP1A2, ISX, FLT1, PRRX1, ZNF503, MPZL2, ADCY8, CSMD3, SYNPO2L, KYAT1, ENO4, PTGES, TBX5, GRHL2,
S100A16, EED, DLST, HOXD10, TESMIN, GJB3, TRPC4, PLXNA4, BACE2, UPK1B, CLDN1, APBB2, PTH, COL4A1, HOXA3, DNALI1, LGALS9B, SLC7A11, HSD3B1, RGS6, CYP17A1, MIER1, CLDN7, FGF20, FAIM2,
SH3RF3, EHD2, ZSCAN2, GNG13, FUT8, NOC2L, G6PC1, EGFL6, LHX3, LY6G6C, GXYLT2, SHANK2, FHAD1, ONECUT1, SEZ6, LIMS2, TRIM17, MEIS2, LCA5L, SLC6A2, TRIM44, CFAP20DC, MACROH2A2, ZNF205, NPDC1,
CRHBP, ARG1, SPICE1, RBM24, TP53, ME1, FAM163A, KRTAP3-3, WNT5A, SAXO2, PLA2G12B, FGA, PLEKHA4, ADRA2B, EIF2AK2, ZFPM2, KIF27, IP6K1, SIGLEC1, ARID2, KLB, RAB5A, IL20RB, CRYGN, TMEM212,
VNN1, SACK1G, PNCK, POU3F2, EFNA3, HABP2, ECRG4, TBX20, SYT10, KRT73, NOS2, C3orf18, KRT84, MAPK8IP2, RSKR, RBM42, DNAJC21, CYP3A5, CFAP65, SLC22A8, C1QTNF7, NECTIN2, GRM7, TMPRSS5, GRID1,
APOC4, DDX39B, PLA2G2E, PLEKHF1, SHC3, FABP3, ZHX3, HGFAC, NTRK3, RIPK4, SPATA17, PRND, B3GAT1, AFM, ANGPTL6, MAU2, CNTN2, EFHD1, VEPH1, ATP1B4, FCAMR, NINJ2, FAR2, IL17RE, WAC,
TENM1, NRXN1, TNKS, DQX1, CNGA2, TM4SF4, DERA, PLA2G1B, NR6A1, LRRC18, SFTPA1, GUCA2B, ENHO, OR52A1, TMEM25, TRMT2A, GANAB, EYA3, IQCH, DAZ2, PLCD4, SNTG1, TIMP4, TMEM270, MEP1B,
CILK1, GASK1B, ZFR2, RHPN1, IGF2, SEPTIN14, TTI1, PRELP, PLIN5, SPTSSB, STXBP6, FOXN1, ADAD2, CDS1, ENAH, MICAL2, RASAL2, C19orf47, CDK18, RSPO4, GGN, OR2S2, FUT1, GPR45, CXXC1,
SEMA3D, TMEM67, ENTREP2, HECW1, FMN2, DOK5, CXCL6, SCN8A, SLC18A1, ZCRB1, GAMT, PPY, LRFN1, AP3S2, C4orf17, COL1A1, GSTO2, DLGAP1, FBXL16, FGF3, PLEKHA7, NDUFA12, CFAP107, AQP6, TIMP3,
SRCAP, TRPA1, CACNG2, PCLO, CHRNB3, H1-2, NEFL, FBLN7, C16orf86, NPY5R, CD40LG, PTBP1, TMEM63B, AGR3, RNF181, CCAR1, CASP14, COL25A1, CA14, APLNR, TTLL4, GALR2, DGKB, TMC1, SERINC2,
FSCN3, USP43, EVX2, RNMT, ABCG8, TRIM9, CLDN16, HNF1B, TRPC3, ANKRD24, UHRF2, REM1, MGP, SERPINB4, IGFBP2, PANX2, SCN9A, ARIH2, CYP24A1, C11orf16, ARHGEF17, DYNC1I1, MEGF11, NASP, CYP1B1,
TRIP12, PRPH, UBE2K, LUC7L2, CKM, LAMA5, C1QTNF1, PPP2CA, GRM1, ACOT4, KLHL32, GLB1L, KCNK4, DNAI4

Study: GSE17509
Link: http://www.ncbi.nlm.nih.gov/geo/query/acc.cgi?acc=GSE17509
